Tasisulam
Homo sapiens, Enrichr library LINCS L1000 Chem Pert Consensus Sigs

Set type: genes differentially expressed after treatment with a drug or compound
Resource: https://maayanlab.cloud/sigcom-lincs/#/Download

Up-regulated or higher (244):
ABLIM1, ACOX2, ACTR2, ACTR3B, ADAM10, ADGRG6, ADGRL2, ADH1A, AK4, AKAP12, AKT3, ALCAM, ALDH3B2, ALDH5A1, ANG, ANPEP, ANXA1, API5, AREG, ARHGAP32, ARMCX2, AUTS2, AZGP1, AZIN1, B3GNT2,
B4GALT6, BAALC, BHLHE41, CA2, CAP2, CARMIL1, CCNB1, CD164, CD52, CDC14B, CDH2, CDH3, CFHR2, CHEK1, CHI3L1, CHPT1, CIAO3, CMAS, COBL, CPS1, CRABP1, CTR9, CTSB, CXCL12, CXCL2,
CXCL3, CXCL8, CYCS, CYP1B1, CYP2E1, DAZAP2, DCPH1, DEPTOR, DLST, DOCK4, DPYD, DYNLT3, E2F2, EIF1AX, EML4, EMP2, ERAP1, ERBB3, ERGIC2, ETNK1, ETS1, F12, F2RL1, FAM171A1, FANCL,
FBXL2, FERMT1, FMO2, FMO3, FNBP1L, FXYD3, FZD6, GABRP, GALNT1, GBP2, GC, GGH, GLTP, GMCL1, GMPR, GNA13, GNAI1, GOLT1B, GPD1L, GPD2, GRB14, HAS2, HMGCS2, HMOX1, HOMER1,
HP, ID4, IER3IP1, IFI16, IFRD2, IKBKE, IL7R, ISG20, ISOC1, ITGB3, KRAS, KRT15, KRT18, KRT7, LAP3, LBP, LMNB1, LRRC8B, LTA4H, LTBP2, LTF, LXN, LYZ, MAMLD1, MAT2B,
MBNL1, MCUB, MDFIC, ME1, MMP12, MMP9, MRPL16, MRPS35, MSLN, MTMR11, MUC5B, MYB, NDFIP1, NFIB, NPR3, NTS, NUCKS1, NUDT11, NUDT9, NUP58, OPN3, PAK1, PAPSS2, PBX1, PDE4B,
PDE8B, PEG3, PHLDA2, PI3, PITX1, PKIA, PLEKHJ1, PNMA2, POLR3G, PPBP, PPFIBP1, PRKCA, PRKD3, PSIP1, PTX3, PUM2, PXDN, PYROXD1, RAB14, RAD23B, RALA, RAP2A, RARRES1, RFC3, RGS13,
RNF130, ROBO1, RPIA, RPRD1A, S100A7, S100A8, S100P, SATB2, SEC23IP, SELL, SERPINA3, SERPINB4, SERPINB9, SERPINE2, SERPINF1, SERPING1, SET, SFXN1, SGK1, SLC25A32, SLC31A1, SLC38A1, SMC1A, SMURF2, SORL1,
SOX11, SPDL1, SPRR3, SRD5A1, SRPX, SRSF5, STEAP1, SYNE1, TARBP1, TASOR, TBC1D4, TCTN2, TF, TFAP2C, TFF1, TFPI, TFPI2, TIMM9, TLE4, TM9SF3, TMEM158, TMEM38B, TMSB15A, TNC, TNFAIP3,
TOB1, TOX, TPD52L1, TRMT11, TSPAN5, UAP1, UBA6, UGT2B28, USP14, USP9X, VCAN, VEGFC, VIPR1, VLDLR, VRK2, WASF1, WASHC4, WT1, ZHX2

Down-regulated or lower (247):
AHNAK2, USP9Y, RNASE2, RPS27L, BTG2, FBLN1, PI4KA, EIF1AY, PPL, NFATC3, CST6, NXN, AQP3, CTSH, FAH, CTSV, SOCS1, REV3L, AKR1C1, RORA, VAT1, ACOT7, DPT, CHGA, AGT,
LMO3, HNRNPL, NKG7, NDUFB2, SLC30A1, LPCAT1, MAGEA3, S100A2, APOD, AHCY, IKZF1, MX1, CTSG, CLC, RAMP1, NCF2, F13A1, DBI, CHRD, RNF167, PTP4A3, KLF13, AQP1, ISG15, CD40,
CD55, ZNF395, PDK3, TPSAB1, PLTP, GPI, IFI6, MEF2C, SLC25A1, IL1B, IFIT1, ELANE, TBCB, TGFB1, ANGPTL2, PRDX2, PDGFD, CSRP1, DMAC2L, ACLY, CHGB, ITGAM, MMP11, DEFA4, ALOX5,
PDLIM3, NCF4, AMIGO2, MGP, AMDHD2, DDX3Y, TM7SF2, IL2RA, SLAMF1, PILRB, SLC17A7, KCNJ15, ZDHHC11, PRG2, KLF11, LAMA5, SCG5, NEFM, PLN, NEDD9, KLHL21, HOOK2, MT1E, CD86, HLA-B,
LIMCH1, ATP6V0D1, MGAM, CAPN3, ADGRF5, FGL2, NOVA1, AZU1, RPS6KA5, FRZB, OLFM1, IFI44L, RCBTB2, TSPAN7, VTCN1, SLC24A3, CCL4, PFKL, RNASE1, PRAME, MAOA, RCAN2, HOMER3, KDM5D, LAMP5,
MT1F, FLNA, RAI2, ADRB2, PLPP1, HSPA6, P4HB, ADH5, DAAM2, HOXB6, CCND2, ZIC1, CRIP1, MMD, SLC39A4, CST7, BARD1, TXNIP, CARS2, CHAC1, ENTPD1, NCALD, ACTG2, MMP7, PIP5K1B,
HSPB8, MT1G, ALOX5AP, SMTN, GSDMB, FILIP1L, ACKR1, CHIC2, SCUBE2, MAF, GIMAP4, TUBA4A, C3AR1, SPARCL1, CKB, NDUFV1, ACSL5, ZBTB20, GRIA2, PSAT1, XCL1, CHKA, ELF4, AKR1C3, CASP10,
LSM5, COL4A5, CFD, OAS1, TENT5A, DGAT1, DEFB1, CTSK, SMYD3, HOXB7, DENND2A, PRTN3, P2RY14, JAG1, PCGF2, RTL8C, FADS2, SYT1, MYH11, LAMA2, SNAP25, TKTL1, SERPINI1, CNPY3, RNASE3,
TSPAN15, HSPA2, TGFBR3, CPM, AKR1C2, DCLK1, HLA-DMB, PVALB, TPSB2, WFDC1, NAXD, FAM50A, GALNT2, BPHL, CLEC3B, CD99, TNXB, IGFBP5, TCIM, COL4A6, COL9A2, CLEC2B, NPTX1, LGALS1, CYBA,
TXNDC9, RPS5, RIN3, RPS4Y1, CX3CR1, QPRT, TRAPPC3, MNT, ACACA, NDUFB7, CXCL14, BMP4, TGFBI, CCL13, VSNL1, DLC1, CISH, DNAJB2, PKM, MX2, LPP, GNA15
